PROKR1 knockdown 96h MCF7
Homo sapiens, Enrichr library L1000 Kinase and GPCR Perturbations

Set type: genes differentially expressed after knockdown, knockout, mutation or overexpression of the named gene
Resource: https://clue.io/

Up-regulated or higher (300):
LOC100507009, FRMD1, HIGD1B, CTBP1, FAM3A, POU3F4, TSNAX, MFAP3L, HFE, MYCBP, ALDOAP2, TRBV10-2, DCTN6, LDAH, SLC9A5, EEF1AKMT2, SSTR3, CETN3, OTOF, CMKLR1, SCARB1, SREK1IP1, DDX24, MAP2K3, ARMCX4,
BAG1, DIAPH2-AS1, MTHFD1, PPP2R5A, ARHGEF15, RALGPS2, ZC3H7B, PROP1, TBC1D29P, ADAMTS8, LINC01711, CISD1, LLGL1, TIMM44, ADD1, PTER, CSTF2, SNX15, SLC15A1, ASCL3, CORO1B, MZT2A, BCO1, GBX1, MPPE1,
DCAF13, TBX6, STXBP2, RNF122, LMF1, SNAP25, PRKACG, KAT6B, TOR1B, ITPRID2, PRKAA2, SMG5, PACC1, DGCR5, GNA14, LIMK1, MYO15A, HLA-DRB6, PLCD1, GCN1, RPL38, ANKMY1, UTP3, SPMAP2, REEP5,
TOM1L2, SEMA3F, ADPGK, AAR2, COLGALT1, AKAP8L, RIOX1, PRKAR2A, KRT19P2, CHRM5, SEPTIN4, APC2, SCN10A, SH2D4A, RPL7, CRYBB2, PKP2, POLR2A, VBP1, S100G, BFSP2, DNAJC1, ATP5PF, ALDOC, POMT2,
EXOC3, CORT, APOL5, AMN, UCP1, RNF103, CYB5R4, CIB1, TUBG2, ADGRG1, CYP11B2, COPS2, KLRA1P, IZUMO4, GCGR, HNRNPU, RAB6A, MAFG, FHIP2B, ASMTL-AS1, COL19A1, ECE2, SDHB, PRPH2, IGHG1,
ZSCAN32, QKI, DLX2, ZCCHC10, FLJ20712, MTG1, SERINC1, ASTN2, LAS1L, CCNI, RGSL1, CACNA1I, IFRD1, RPP38, RPL36, GSK3A, SAP30L-AS1, ABCB8, FSHR, AIRE, TMPRSS11D, IFNB1, TMX2, ZNF710, UBE2M,
YWHAZ, ADAMTS6, CEACAM3, ITGA2, ST20, CCN3, VAV3, DGKQ, AKAP1, SSBP3, WAPL, STRA13, MBD5, PPP1R14D, SUPT5H, LOC647070, MOB4, OR7C2, IBTK, HIF3A, HDAC6, TLL2, TNNI3K, ZMYND8, EEF1A2,
GSS, ELP6, VPS33B, BTNL2, SLC12A3, FNBP1L, CEACAM5, CLEC1A, CCDC40, RCL1, GIGYF2, STAM2, INPP5K, MTREX, ARR3, PLEKHB2, OPHN1, RPS23, KRT37, NPFFR1, CCDC69, RAP1GAP, TSC1, LILRA5, C22orf31,
B9D2, PIGT, ODR4, EXTL2, FSTL4, ASRGL1, TRAPPC9, MAP3K10, ZNF362, RPS10, MYLK, ZNF44, HEXIM1, EEF1A1, RPL35A, CBLIF, SCN5A, HHIPL2, ACTL7A, H2BC5, SIRT6, GPR6, HECW1, EBNA1BP2, CIAO1,
AGRN, DRD4, LHX3, TGFA, KIAA0509, TSSK2, CA11, FGF12, ZNF611, ABR, PIGK, ENGASE, GRAMD1B, C9ORF38, MAPK13, USP29, GGNBP2, ADD2, VAMP5, GJA9, CLUH, KLHL25, CPED1, NOP14-AS1, TAB2,
CMKLR2, PSMA7, PPID, ZNRD2, KRTAP5-8, MSH3, BNIP3, NBR1, CHIA, PIEZO1, FBXO24, GABPA, TEX264, NEU2, POLL, BMP8A, SKIC8, NPY2R, TPM2, TGFBR2, GALR2, RAB5IF, PSMG1, SLC12A4, LINC01558,
NTSR2, MYBPC3, TRIM46, SETD4, RNF185, NR4A1, PIGB, HSPD1, PTGER1, G3BP1, CTSK, MZF1, PKDREJ, RPS19, PARP1, PGK2, TCP1, TMEM223, COA4, TXNDC9, CD80, FCN3, ARSD, SIKE1, PCYT2

Down-regulated or lower (299):
A1CF AARS1 ABHD5 ADRB1 AJAP1 ALOXE3 AP4E1 ARPC1B ARSB ASIC3 ASPM ATG12 ATP11B ATP8B3 ATPAF2 ATXN7L1 BARD1 BLCAP BTF3P11 BUB1B BZW2 C1QL1 CABP2 CADM4 CANT1
CAPN11 CATR1 CBARP CBLN1 CC2D1A CCIN CCKAR CCNB1 CD160 CD2AP CD72 CDC25A CDK5R2 CDKL5 CEP41 CERNA1 CFDP1 CHD3 CHRNA1 CHRNB4 CMA1 COX10 CPLANE1 CRCP CRYBA1
CSHL1 CSN3 CSNK1G1 CSPG5 CTDSP2 CUL3 CYB561D2 DCX DENND6B DEPDC5 DLEU2 DNAH6 DNAJA3 DNMT1 DPEP2 DRD3 DSN1 EDEM3 EIF2D ELAC2 ELK4 ELMO2 ENTPD5 ERG28 EXOC6B
EXOG EXTL3 FAAP100 FASLG FBXO42 FCER1G FLJ21369 FRMD4B FSHB G6PC1 GHRHR GINS1 GNAT1 GNMT GNPDA1 GNRHR GOLGA3 GPN1 GPR63 GPR85 GRID2 GRIN2D GTPBP2 GUCA2B GUCY1B2
H2BC21 HJURP HMGA2 HNRNPA3P1 HNRNPR HOXD12 HTR7P1 IFFO1 IFNA1 IFNGR2 INTS1 IQCE ITGAE ITGB1 JPH2 KALRN KANK1 KANK3 KCNH1 KCNH6 KCTD7 KIAA0087 KIAA1549L KIF11 KIF26B
KIF3C KIR2DS2 KIRREL1 KLK2 KLK3 KLRC3 KLRD1 KNL1 KPNA3 KPNA6 LAMB4 LATS1 LBR LDB2 LILRP2 LOC100505960 LOC220077 LOC729799 LONRF3 LRIT1 LRRC14 LRRTM2 MAGEB1 MCPH1 MED22
METAP2 MMRN1 MOS MSH4 MSTN MTERF1 MYT1L NEDD8 NELFA NEUROG2 NF2 NFYA NIPBL NKX2-8 NLGN4Y NPHP1 NRF1 NUBP2 NUP58 OBP2A OCM2 OPRM1 OR11A1 OR2B6 OR7E87P
ORAI2 PARD6B PARP4 PCNA PDE12 PDLIM4 PEX5 PGAP6 PHKA2 PIMREG PKMYT1 PLEKHA2 PLEKHM2 PML POLR1F POLR2I POU1F1 POU6F2 PPARD PPIEL PPM1F PPP1R3A PPP4R4 PREX2 PRKN
PRPS1L1 PRSS23 PTCD1 PTPN1 PURG PXDN PYCR3 PYGO1 RAB1B RAB3B RAD23A RAD23B RAPSN RARS2 RBM7 RBM8A RBMS1 RDH5 RFXAP RGS11 RNF146 RNF17 RPA1 RPL21 RPS3
RPS6 RPSA SCML2 SCRN1 SDHD SERPINF1 SH3BP2 SIRT4 SLC18A1 SLC22A5 SLC4A1AP SLC5A4 SLC5A6 SLC6A2 SNN SNTB2 SOX14 SPAG5 SPIB SPRED2 SRD5A1 SRR SRRM1 SSTR1 SSTR5
STK16 STRN4 SYNGR3 TAS2R7 TBR1 TBX19 TECTA TEF TFR2 THOC1 THTPA TIMM8A TIMM9 TLE1 TMC7 TMEM184C TMEM50A TMEM8B TRIM14 TRMT61B TSKS TTTY2 TUBB1 UBA3 UBR7
UBTF UNC93A USP49 VPS11 VPS13B VPS45 WDR4 WEE1 XCR1 YIPF1 ZFHX3 ZMYM3 ZNF10 ZNF12 ZNF132 ZNF197 ZNF202 ZNF221 ZNF280A ZNF3 ZNF343 ZNF407 ZNF442 ZPR1P1
